Organism: Homo sapiens
Source: Enrichr library LINCS L1000 Chem Pert
Set type: genes differentially expressed after treatment with a drug or compound
Resource: https://clue.io/

Up-regulated or higher (23):
- ALG12 (ALG12 alpha-1,6-mannosyltransferase)
- AKR1A1 (aldo-keto reductase family 1 member A1)
- POP4 (POP4 ribonuclease P/MRP subunit)
- COL19A1 (collagen type XIX alpha 1 chain)
- MVB12B (multivesicular body subunit 12B)
- CDC40 (cell division cycle 40)
- ECEL1 (endothelin converting enzyme like 1)
- FERMT2 (FERM domain containing kindlin 2)
- SH3BP5 (SH3 domain binding protein 5)
- ATRAID (all-trans retinoic acid induced differentiation factor)
- DSG2 (desmoglein 2)
- TCERG1 (transcription elongation regulator 1)
- AKIRIN2-AS1
- ETHE1 (ETHE1 persulfide dioxygenase)
- PCLAF (PCNA clamp associated factor)
- KYAT3 (kynurenine aminotransferase 3)
- DLGAP1 (DLG associated protein 1)
- IKBKB (inhibitor of nuclear factor kappa B kinase subunit beta)
- HSPA13 (heat shock protein family A (Hsp70) member 13)
- NAXD (NAD(P)HX dehydratase)
- SCP2 (sterol carrier protein 2)
- TSC22D3 (TSC22 domain family member 3)
- KCNK7 (potassium two pore domain channel subfamily K member 7)

Down-regulated or lower (39):
ADAMTS7, MIIP, NR2E3, LPCAT4, PHC1, ZNF83, SMC3, ANKRD12, CNOT3, HOXB8, CSGALNACT2, HMOX1, CD81, ZNF91, ADRB3, IL27RA, NOS3, BMP15, GUF1, AP1S1, ZNF821, L1CAM, IMPDH1, CLN3, CNOT8,
SYNRG, NPR2, IL17RC, TCFL5, IFI44L, TBC1D9, PVR, AURKA, CXXC1, CASKIN2, NAV2, EP300, ADARB1, GFAP

Gene list: CPC017 HT29 6H-r(-)-n-allylnorapomorphine-10.0
